Gene set: AZD-7648_SW 1088
Species: Homo sapiens
Database: Harmonizome dataset Tahoe Therapeutics Tahoe 100M Perturbation Atlas
Description: AZD-7648 perturbation in SW 1088 cell line (Tahoe Therapeutics)
Set type: drug perturbation
Association: gene-drug perturbation associations by differential expression of gene following drug perturbation
Measurement: gene expression by RNA-seq

Increased expression (100):
TGFBI MYH9 FN1 HLA-B GAPDH COL5A1 TIMP3 B2M IGFBP3 PRELID2 KYNU ASPH CD44 ZSWIM6 TRIO GLIS3 TAPBP GOLGB1 MYOF INTS6 RPS6 MACF1 PDLIM5 ITGA2 IMMP2L
LRRFIP1 CRIM1 RPL11 HSP90AA1 HMGA2 NAV1 ROBO1 EGFR MAP4K4 PLOD2 ERRFI1 AKAP12 ALK DYNC1H1 HNRNPA2B1 RPS8 PTPN14 EXOC4 SAMD4A SERPINE2 LDHA CALD1 RUNX1 DCBLD2 SRRM2
AUTS2 RPS3 SETBP1 TEAD1 LAMB1 HIVEP2 FBXL7 ATXN1 APLP2 ITGAV FLNA SEPTIN11 KTN1 DST HLA-A SON RPL37A TNS3 FER IL6ST EIF4G2 VCL HUWE1 TLN1 MEF2A
FAM219A RPS2 MSN LGALS1 WWTR1 POTEF GFPT2 ZBTB20 TPM3 LOXL2 ABL1 NPM1 NCOR2 TSC22D1 SEPTIN9 ABLIM3 IL6 TOP2A ERC2 RAD51B SLC4A7 NECTIN3 ARHGEF12 AHNAK ABL2

Decreased expression (100):
- COL6A3 (collagen type VI alpha 3 chain)
- SPARC (secreted protein acidic and cysteine rich)
- NAMPT (nicotinamide phosphoribosyltransferase)
- NDRG1 (N-myc downstream regulated 1)
- HSPA5 (heat shock protein family A (Hsp70) member 5)
- FAM13A (family with sequence similarity 13 member A)
- ERO1A (endoplasmic reticulum oxidoreductase 1 alpha)
- F3 (coagulation factor III, tissue factor)
- GOLGA4 (golgin A4)
- KMT2E (lysine methyltransferase 2E (inactive))
- COL1A2 (collagen type I alpha 2 chain)
- TMSB10 (thymosin beta 10)
- WSB1 (WD repeat and SOCS box containing 1)
- PHLDA1 (pleckstrin homology like domain family A member 1)
- ADM (adrenomedullin)
- CADM1 (cell adhesion molecule 1)
- HYCC1 (hyccin PI4KA lipid kinase complex subunit 1)
- TMEM165 (transmembrane protein 165)
- MT1X (metallothionein 1X)
- HSP90B1 (heat shock protein 90 beta family member 1)
- ARRDC3 (arrestin domain containing 3)
- RNF145 (ring finger protein 145)
- ZNF292 (zinc finger protein 292)
- CAV1 (caveolin 1)
- CYP1B1 (cytochrome P450 family 1 subfamily B member 1)
- H3-3B (H3.3 histone B)
- RLF (RLF zinc finger)
- KAZN (kazrin, periplakin interacting protein)
- ARF4 (ARF GTPase 4)
- ATP13A3 (ATPase 13A3)
- TRA2A (transformer 2 alpha homolog)
- CALU (calumenin)
- PDPK1 (3-phosphoinositide dependent protein kinase 1)
- P4HB (prolyl 4-hydroxylase subunit beta)
- SRP54 (signal recognition particle 54)
- LMAN1 (lectin, mannose binding 1)
- IKBIP (IKBKB interacting protein)
- COPA (coat protein complex I subunit alpha)
- SEC31A (SEC31 homolog A, COPII component)
- ZNF207 (zinc finger protein 207)
- TBC1D23 (TBC1 domain family member 23)
- UGCG (UDP-glucose ceramide glucosyltransferase)
- SKIC3 (SKI3 subunit of superkiller complex)
- GPBP1 (GC-rich promoter binding protein 1)
- NOP58 (NOP58 ribonucleoprotein)
- DDIT4 (DNA damage inducible transcript 4)
- PRKRIP1 (PRKR interacting protein 1)
- POLR2A (RNA polymerase II subunit A)
- SETD5 (SET domain containing 5)
- CD99 (CD99 molecule (Xg blood group))
- COG5 (component of oligomeric golgi complex 5)
- RBPJ (recombination signal binding protein for immunoglobulin kappa J region)
- UBA6 (ubiquitin like modifier activating enzyme 6)
- ZMYND8 (zinc finger MYND-type containing 8)
- ANKRD17 (ankyrin repeat domain 17)
- MT2A (metallothionein 2A)
- GPCPD1 (glycerophosphocholine phosphodiesterase 1)
- TENT5A (terminal nucleotidyltransferase 5A)
- MAP1LC3B (microtubule associated protein 1 light chain 3 beta)
- PAG1 (phosphoprotein membrane anchor with glycosphingolipid microdomains 1)
- TM4SF1 (transmembrane 4 L six family member 1)
- KDM5B (lysine demethylase 5B)
- RTN4 (reticulon 4)
- CNOT2 (CCR4-NOT transcription complex subunit 2)
- PDIA3 (protein disulfide isomerase family A member 3)
- LOX (lysyl oxidase)
- TFPI (tissue factor pathway inhibitor)
- ITGA3 (integrin subunit alpha 3)
- TENT2 (terminal nucleotidyltransferase 2)
- ADNP (activity dependent neuroprotector homeobox)
- NUP54 (nucleoporin 54)
- CLINT1 (clathrin interactor 1)
- ABCA1 (ATP binding cassette subfamily A member 1)
- TNPO3 (transportin 3)
- INSIG2 (insulin induced gene 2)
- SEC23A (SEC23 homolog A, COPII component)
- ACBD3 (acyl-CoA binding domain containing 3)
- GARS1 (glycyl-tRNA synthetase 1)
- USP3 (ubiquitin specific peptidase 3)
- SLC2A1 (solute carrier family 2 member 1)
- CD109 (CD109 molecule)
- GFPT1 (glutamine--fructose-6-phosphate transaminase 1)
- CTSD (cathepsin D)
- P4HA1 (prolyl 4-hydroxylase subunit alpha 1)
- EIF2AK3 (eukaryotic translation initiation factor 2 alpha kinase 3)
- HILPDA (hypoxia inducible lipid droplet associated)
- COL1A1 (collagen type I alpha 1 chain)
- ELL2 (elongation factor for RNA polymerase II 2)
- UBE2B (ubiquitin conjugating enzyme E2 B)
- LIMS1 (LIM zinc finger domain containing 1)
- HBP1 (HMG-box transcription factor 1)
- MMP12 (matrix metallopeptidase 12)
- GLG1 (golgi glycoprotein 1)
- ASCC3 (activating signal cointegrator 1 complex subunit 3)
- BIRC6 (baculoviral IAP repeat containing 6)
- KLF7 (KLF transcription factor 7)
- KLHDC10 (kelch domain containing 10)
- FTL (ferritin light chain)
- VIM (vimentin)
- CANX (calnexin)
